# LJP009 HA1E 24H-JWE-035-10

Organism: Homo sapiens
Source: Enrichr library LINCS L1000 Chem Pert
Set type: genes differentially expressed after treatment with a drug or compound
Resource: https://clue.io/

Up-regulated or higher (91):
- AKR1B10 (aldo-keto reductase family 1 member B10)
- AKR1C1 (aldo-keto reductase family 1 member C1)
- AKR1C3 (aldo-keto reductase family 1 member C3)
- AMDHD2 (amidohydrolase domain containing 2)
- ANXA4 (annexin A4)
- ATG2A (autophagy related 2A)
- BCL6 (BCL6 transcription repressor)
- C14orf132 (chromosome 14 open reading frame 132)
- C1orf115 (chromosome 1 open reading frame 115)
- CCN3 (cellular communication network factor 3)
- CCNG2 (cyclin G2)
- CD36 (CD36 molecule (CD36 blood group))
- CDC25B (cell division cycle 25B)
- CDKN1B (cyclin dependent kinase inhibitor 1B)
- CEBPB (CCAAT enhancer binding protein beta)
- CHI3L1 (chitinase 3 like 1)
- CHMP1B (charged multivesicular body protein 1B)
- COL21A1 (collagen type XXI alpha 1 chain)
- CREG1 (cellular repressor of E1A stimulated genes 1)
- DDIT3 (DNA damage inducible transcript 3)
- DHCR7 (7-dehydrocholesterol reductase)
- DPP4 (dipeptidyl peptidase 4)
- EEF1A2 (eukaryotic translation elongation factor 1 alpha 2)
- ELANE (elastase, neutrophil expressed)
- EPS8 (EGFR pathway substrate 8, signaling adaptor)
- FADS1 (fatty acid desaturase 1)
- FDFT1 (farnesyl-diphosphate farnesyltransferase 1)
- FGF13 (fibroblast growth factor 13)
- FTH1 (ferritin heavy chain 1)
- GBA1LP (glucosylceramidase beta 1 like, pseudogene)
- GCLC (glutamate-cysteine ligase catalytic subunit)
- GDF15 (growth differentiation factor 15)
- GLRX (glutaredoxin)
- GOLGA8H (golgin A8 family member H)
- GPR137B (G protein-coupled receptor 137B)
- GPX4 (glutathione peroxidase 4)
- H1-2 (H1.2 linker histone, cluster member)
- H2AC6 (H2A clustered histone 6)
- H2BC12 (H2B clustered histone 12)
- H2BC12L (H2B clustered histone 12 like)
- H2BC5 (H2B clustered histone 5)
- H2BC6 (H2B clustered histone 6)
- H2BC7 (H2B clustered histone 7)
- HEBP1 (heme binding protein 1)
- HEY1 (hes related family bHLH transcription factor with YRPW motif 1)
- HMGCR (3-hydroxy-3-methylglutaryl-CoA reductase)
- HMGCS1 (3-hydroxy-3-methylglutaryl-CoA synthase 1)
- HNMT (histamine N-methyltransferase)
- HOXA10 (homeobox A10)
- HOXA5 (homeobox A5)
- HOXC6 (homeobox C6)
- ID2 (inhibitor of DNA binding 2)
- IDI1 (isopentenyl-diphosphate delta isomerase 1)
- INSIG1 (insulin induced gene 1)
- IRS2 (insulin receptor substrate 2)
- JUND (JunD proto-oncogene, AP-1 transcription factor subunit)
- KLHL24 (kelch like family member 24)
- LMO3 (LIM domain only 3)
- LPIN1 (lipin 1)
- MEGF9 (multiple EGF like domains 9)
- MS4A3 (membrane spanning 4-domains A3)
- MSMO1 (methylsterol monooxygenase 1)
- MXI1 (MAX interactor 1, dimerization protein)
- NEBL (nebulette)
- NQO1 (NAD(P)H quinone dehydrogenase 1)
- NSDHL (NAD(P) dependent 3-beta-hydroxysteroid dehydrogenase NSDHL)
- OSR2 (odd-skipped related transciption factor 2)
- PAPSS2 (3'-phosphoadenosine 5'-phosphosulfate synthase 2)
- PCSK5 (proprotein convertase subtilisin/kexin type 5)
- PHYH (phytanoyl-CoA 2-hydroxylase)
- PLAAT3 (phospholipase A and acyltransferase 3)
- PRAF2 (PRA1 domain family member 2)
- PRTN3 (proteinase 3)
- PTP4A1 (protein tyrosine phosphatase 4A1)
- QPCT (glutaminyl-peptide cyclotransferase)
- RALBP1 (ralA binding protein 1)
- RGS2 (regulator of G protein signaling 2)
- RRAGD (Ras related GTP binding D)
- SCD (stearoyl-CoA desaturase)
- SFRP4 (secreted frizzled related protein 4)
- SKAP2 (src kinase associated phosphoprotein 2)
- SLC16A6 (solute carrier family 16 member 6)
- SQLE (squalene epoxidase)
- TM7SF2 (transmembrane 7 superfamily member 2)
- TMT1A (thiol methyltransferase 1A)
- TXNRD1 (thioredoxin reductase 1)
- UCP2 (uncoupling protein 2)
- VAT1 (vesicle amine transport 1)
- ZFAND5 (zinc finger AN1-type containing 5)
- ZNF331 (zinc finger protein 331)
- ZNF451 (zinc finger protein 451)

Down-regulated or lower (118):
- ABCE1 (ATP binding cassette subfamily E member 1)
- ADAMDEC1 (ADAM like decysin 1)
- ALDH1A1 (aldehyde dehydrogenase 1 family member A1)
- AMD1 (adenosylmethionine decarboxylase 1)
- AQP3 (aquaporin 3 (Gill blood group))
- ARHGDIB (Rho GDP dissociation inhibitor beta)
- BASP1 (brain abundant membrane attached signal protein 1)
- BGN (biglycan)
- BZW2 (basic leucine zipper and W2 domains 2)
- C1orf116 (chromosome 1 open reading frame 116)
- CA12 (carbonic anhydrase 12)
- CALD1 (caldesmon 1)
- CAVIN1 (caveolae associated protein 1)
- CCL5 (C-C motif chemokine ligand 5)
- CCN2 (cellular communication network factor 2)
- CCNA2 (cyclin A2)
- CD2 (CD2 molecule)
- CD200 (CD200 molecule)
- CD69 (CD69 molecule)
- CDC42EP3 (CDC42 effector protein 3)
- CDH2 (cadherin 2)
- CDH6 (cadherin 6)
- CHN2 (chimerin 2)
- COL1A2 (collagen type I alpha 2 chain)
- COL5A1 (collagen type V alpha 1 chain)
- CRIM1 (cysteine rich transmembrane BMP regulator 1)
- CXCL10 (C-X-C motif chemokine ligand 10)
- CXCL9 (C-X-C motif chemokine ligand 9)
- DACT1 (dishevelled binding antagonist of beta catenin 1)
- DDX3Y (DEAD-box helicase 3 Y-linked)
- DLK1 (delta like non-canonical Notch ligand 1)
- EFNB2 (ephrin B2)
- EIF2S2 (eukaryotic translation initiation factor 2 subunit beta)
- EMP1 (epithelial membrane protein 1)
- ETS2 (ETS proto-oncogene 2, transcription factor)
- F2R (coagulation factor II thrombin receptor)
- F2RL1 (F2R like trypsin receptor 1)
- F3 (coagulation factor III, tissue factor)
- FABP5 (fatty acid binding protein 5)
- FGFBP1 (fibroblast growth factor binding protein 1)
- FGFR3 (fibroblast growth factor receptor 3)
- FHL2 (four and a half LIM domains 2)
- FLNB (filamin B)
- FOSL1 (FOS like 1, AP-1 transcription factor subunit)
- FXYD3 (FXYD domain containing ion transport regulator 3)
- GBP1 (guanylate binding protein 1)
- GLIPR1 (GLI pathogenesis related 1)
- GZMK (granzyme K)
- HOPX (HOP homeobox)
- IFITM1 (interferon induced transmembrane protein 1)
- IGFBP3 (insulin like growth factor binding protein 3)
- IGFBP4 (insulin like growth factor binding protein 4)
- IGFBP7 (insulin like growth factor binding protein 7)
- IL32 (interleukin 32)
- INHBA (inhibin subunit beta A)
- KRT10 (keratin 10)
- KRT14 (keratin 14)
- KRT17 (keratin 17)
- KRT19 (keratin 19)
- KRT5 (keratin 5)
- KRT6A (keratin 6A)
- KRT6B (keratin 6B)
- LCP2 (lymphocyte cytosolic protein 2)
- LGALS3BP (galectin 3 binding protein)
- LOX (lysyl oxidase)
- LOXL1 (lysyl oxidase like 1)
- MEIS1 (Meis homeobox 1)
- MICAL2 (microtubule associated monooxygenase, calponin and LIM domain containing 2)
- MLLT11 (MLLT11 transcription factor 7 cofactor)
- MMP10 (matrix metallopeptidase 10)
- MMP12 (matrix metallopeptidase 12)
- MOK (MOK protein kinase)
- MSMB (microseminoprotein beta)
- MYL9 (myosin light chain 9)
- NEDD9 (neural precursor cell expressed, developmentally down-regulated 9)
- NFKBIA (NFKB inhibitor alpha)
- NREP (neuronal regeneration related protein)
- OXTR (oxytocin receptor)
- P3H2 (prolyl 3-hydroxylase 2)
- PAICS (phosphoribosylaminoimidazole carboxylase and phosphoribosylaminoimidazolesuccinocarboxamide synthase)
- PCP4 (Purkinje cell protein 4)
- PDGFC (platelet derived growth factor C)
- PDLIM7 (PDZ and LIM domain 7)
- PEA15 (proliferation and apoptosis adaptor protein 15)
- PLA2G2A (phospholipase A2 group IIA)
- PLOD2 (procollagen-lysine,2-oxoglutarate 5-dioxygenase 2)
- PRSS23 (serine protease 23)
- PYCR1 (pyrroline-5-carboxylate reductase 1)
- RAB25 (RAB25, member RAS oncogene family)
- RBPMS (RNA binding protein, mRNA processing factor)
- RGS4 (regulator of G protein signaling 4)
- RGS5 (regulator of G protein signaling 5)
- S100A1 (S100 calcium binding protein A1)
- S100A2 (S100 calcium binding protein A2)
- SERPINE1 (serpin family E member 1)
- SERPINE2 (serpin family E member 2)
- SERPINH1 (serpin family H member 1)
- SLC2A1 (solute carrier family 2 member 1)
- SNAI2 (snail family transcriptional repressor 2)
- SORBS3 (sorbin and SH3 domain containing 3)
- SOSTDC1 (sclerostin domain containing 1)
- SPARC (secreted protein acidic and cysteine rich)
- STK17A (serine/threonine kinase 17a)
- TENT4A (terminal nucleotidyltransferase 4A)
- TF (transferrin)
- TGFB1I1 (transforming growth factor beta 1 induced transcript 1)
- THBS1 (thrombospondin 1)
- TM4SF1 (transmembrane 4 L six family member 1)
- TNFAIP2 (TNF alpha induced protein 2)
- TNFSF10 (TNF superfamily member 10)
- TNS1 (tensin 1)
- TNS3 (tensin 3)
- TPM1 (tropomyosin 1)
- TPM4 (tropomyosin 4)
- TRBC1 (T cell receptor beta constant 1)
- TSPAN13 (tetraspanin 13)
- TSPAN4 (tetraspanin 4)
- UTP14A (UTP14A small subunit processome component)
